Organism: Homo sapiens
Source: Harmonizome dataset Carcinogenome Chemical Perturbation Carcinogenicity Signatures
Set type: small molecule perturbation
Association: gene-small molecule perturbation associations by differential expression of gene following small molecule perturbation
Measurement: gene expression by L1000 assay

Increased expression (38):
SYNE2 CIAO3 RPP38 HERC6 LCN2 TREM1 MLLT11 ABCC5 VAV3 NOTCH1 GSTZ1 CCNF MAP7 TLR4 ATP11B STIMATE SSBP2 COQ8A GPER1 DDIT4 BIRC2 JADE2 GADD45A HLA-DRA ADGRE5
MEST PCK2 DIPK1A HERPUD1 SIRT3 AARS1 POLE DDX42 ACSM3 MSRB1 RNASEL CAMK1D KIAA0319L

Decreased expression (25):
CCNB2, THAP11, LDHD, DHRS7, CDKN1B, ADI1, OXA1L, GNAS, CTNND1, GDF15, NR2F6, TLE1, PKIG, GRWD1, ITGB1BP1, XPO7, SIN3B, TMEM51, SLC35F2, PAF1, PHC1, LSAMP, PODXL, PTPN9, ADAMTS3

Set: CRCGN011_HEPG2_24H:K21
p-chloroaniline 10.05 um perturbation at 24 h in HEPG2 (Carcinogenome)
